CPC006 HT115 6H-ku 0060648 trihydrochloride-10.0
Homo sapiens, Enrichr library LINCS L1000 Chem Pert

Set type: genes differentially expressed after treatment with a drug or compound
Resource: https://clue.io/

Up-regulated or higher (94):
- ABI2 (abl interactor 2)
- ADH5 (alcohol dehydrogenase 5 (class III), chi polypeptide)
- AHCYL2 (adenosylhomocysteinase like 2)
- AICDA (activation induced cytidine deaminase)
- ALG12 (ALG12 alpha-1,6-mannosyltransferase)
- APOBEC3A (apolipoprotein B mRNA editing enzyme catalytic subunit 3A)
- ARHGAP28 (Rho GTPase activating protein 28)
- ARSD (arylsulfatase D)
- ASPH (aspartate beta-hydroxylase)
- ATP6V0A1 (ATPase H+ transporting V0 subunit a1)
- BAZ2A (bromodomain adjacent to zinc finger domain 2A)
- BCL7C (BAF chromatin remodeling complex subunit BCL7C)
- BIRC2 (baculoviral IAP repeat containing 2)
- C1orf116 (chromosome 1 open reading frame 116)
- C6orf47 (chromosome 6 open reading frame 47)
- CALCRL (calcitonin receptor like receptor)
- CAPN10 (calpain 10)
- CAPN9 (calpain 9)
- CBLL1 (Cbl proto-oncogene like 1)
- CCKBR (cholecystokinin B receptor)
- CCL8 (C-C motif chemokine ligand 8)
- CCND2 (cyclin D2)
- CMAS (cytidine monophosphate N-acetylneuraminic acid synthetase)
- COCH (cochlin)
- COPS7B (COP9 signalosome subunit 7B)
- COPS8 (COP9 signalosome subunit 8)
- COPZ2 (coat protein complex I subunit zeta 2)
- CPA2 (carboxypeptidase A2)
- CRH (corticotropin releasing hormone)
- CYP1A2 (cytochrome P450 family 1 subfamily A member 2)
- CYP2C9 (cytochrome P450 family 2 subfamily C member 9)
- CYP2E1 (cytochrome P450 family 2 subfamily E member 1)
- DCAF11 (DDB1 and CUL4 associated factor 11)
- DSG2 (desmoglein 2)
- DYRK2 (dual specificity tyrosine phosphorylation regulated kinase 2)
- EI24 (EI24 autophagy associated transmembrane protein)
- ENTPD4 (ectonucleoside triphosphate diphosphohydrolase 4)
- ETV2 (ETS variant transcription factor 2)
- FLJ42627 (uncharacterized LOC645644)
- FLT1 (fms related receptor tyrosine kinase 1)
- FOSL2 (FOS like 2, AP-1 transcription factor subunit)
- FOXC2 (forkhead box C2)
- GFI1 (growth factor independent 1 transcriptional repressor)
- GHR (growth hormone receptor)
- GNAI3 (G protein subunit alpha i3)
- GTF2H3 (general transcription factor IIH subunit 3)
- H2BC4 (H2B clustered histone 4)
- HK1 (hexokinase 1)
- HUNK (hormonally up-regulated Neu-associated kinase)
- HUS1 (HUS1 checkpoint clamp component)
- ID3 (inhibitor of DNA binding 3)
- ID4 (inhibitor of DNA binding 4)
- IFRD1 (interferon related developmental regulator 1)
- ITSN2 (intersectin 2)
- JAG2 (jagged canonical Notch ligand 2)
- KIF15 (kinesin family member 15)
- LIMK2 (LIM domain kinase 2)
- MEAK7 (MTOR associated protein MEAK7)
- MVB12B (multivesicular body subunit 12B)
- NOTCH1 (notch receptor 1)
- NOX4 (NADPH oxidase 4)
- NPHP4 (nephrocystin 4)
- NPRL2 (NPR2 like, GATOR1 complex subunit)
- NPRL3 (NPR3 like, GATOR1 complex subunit)
- NR0B1 (nuclear receptor subfamily 0 group B member 1)
- NR0B2 (nuclear receptor subfamily 0 group B member 2)
- NR3C1 (nuclear receptor subfamily 3 group C member 1)
- NRF1 (nuclear respiratory factor 1)
- NRXN2 (neurexin 2)
- NSG2 (neuronal vesicle trafficking associated 2)
- ODR4 (odr-4 GPCR localization factor homolog)
- P4HA2 (prolyl 4-hydroxylase subunit alpha 2)
- PAGR1 (PAXIP1 associated glutamate rich protein 1)
- PATJ (PATJ crumbs cell polarity complex component)
- PKP3 (plakophilin 3)
- PNP (purine nucleoside phosphorylase)
- POU3F2 (POU class 3 homeobox 2)
- PPFIBP2 (PPFIB scaffold protein 2)
- PPIA (peptidylprolyl isomerase A)
- PREP (prolyl endopeptidase)
- PRPF18 (pre-mRNA processing factor 18)
- RAD50 (RAD50 double strand break repair protein)
- RELB (RELB proto-oncogene, NF-kB subunit)
- RRP12 (ribosomal RNA processing 12 homolog)
- SIGLEC8 (sialic acid binding Ig like lectin 8)
- SKP1 (S-phase kinase associated protein 1)
- SOS2 (SOS Ras/Rho guanine nucleotide exchange factor 2)
- SPICE1 (spindle and centriole associated protein 1)
- SYNRG (synergin gamma)
- SZRD1 (SUZ RNA binding domain containing 1)
- TAF1A (TATA-box binding protein associated factor, RNA polymerase I subunit A)
- TBC1D1 (TBC1 domain family member 1)
- TLCD3A (TLC domain containing 3A)
- TM4SF1 (transmembrane 4 L six family member 1)

Down-regulated or lower (103):
ABHD2, ACHE, AGXT, AHNAK, AKR1C1, AP1M2, AQP1, ARHGAP25, ATG3, B3GALT1, B4GALT1, BAHCC1, BBIP1, BCR, BGN, BMP2K, BTC, BZW1, CACNA1I, CACNB1, CADM3, CALM1, CASP3, CCL19, CCL5,
CCND3, CCNF, CD163, CD7, CD93, CDK16, CDT1, CEP135, CEP57, CFLAR, CISD1, CNDP2, COPB2, CPNE3, CROCC, DAG1, DAXX, DCAF8, DDIT4, DHRS2, DLG1, DNAJC4, DOC2B, DPP6, DPY19L2P2,
EED, EHMT1, ELP5, EMC7, ESS2, EVL, FEV, FPGT, FXYD7, GAS7, GFER, GFPT1, GGA1, GOLGB1, GPD2, HEBP1, HFE, HLA-DMA, HLA-DRA, HLF, HLTF, HOXA11, HSPH1, HTATSF1, IGF2R,
IGFBP3, ITGA2B, JMJD6, KLHL21, LPGAT1, MAPKAPK2, MELK, NALF2, NRAS, NUSAP1, OPLAH, PCM1, PHKB, POP4, PPP1R17, PRR15L, PTK2B, RECK, RFX5, SBSPON, SCRN1, SESN1, SH3BP5, SLC35F2, SMNDC1,
TMEM267, TSPAN6, WNT6
